Gene list: CRCGN010_HEPG2_24H:D21
Species: Homo sapiens
Database: Harmonizome dataset Carcinogenome Chemical Perturbation Carcinogenicity Signatures
Description: tris(1,3-dichloro-2-propyl) phosphate 9.95 um perturbation at 24 h in HEPG2 (Carcinogenome)
Set type: small molecule perturbation
Association: gene-small molecule perturbation associations by differential expression of gene following small molecule perturbation
Measurement: gene expression by L1000 assay

Increased expression (30):
- CYCS (cytochrome c, somatic)
- ATP11B (ATPase phospholipid transporting 11B (putative))
- LOC122526780 (uncharacterized LOC122526780)
- GSTZ1 (glutathione S-transferase zeta 1)
- RPP38 (ribonuclease P/MRP subunit p38)
- RRS1 (regulator of ribosome synthesis 1)
- SQOR (sulfide quinone oxidoreductase)
- CCL2 (C-C motif chemokine ligand 2)
- MAP7 (microtubule associated protein 7)
- HLA-DMA (major histocompatibility complex, class II, DM alpha)
- SOCS2 (suppressor of cytokine signaling 2)
- TESK1 (testis associated actin remodelling kinase 1)
- TIAM1 (TIAM Rac1 associated GEF 1)
- RXYLT1 (ribitol xylosyltransferase 1)
- SYNE2 (spectrin repeat containing nuclear envelope protein 2)
- CCDC85B (coiled-coil domain containing 85B)
- LPAR2 (lysophosphatidic acid receptor 2)
- CD40 (CD40 molecule)
- DPP3 (dipeptidyl peptidase 3)
- GARS1 (glycyl-tRNA synthetase 1)
- KDM5A (lysine demethylase 5A)
- SLC35A3 (solute carrier family 35 member A3)
- AGAP1 (ArfGAP with GTPase domain, ankyrin repeat and PH domain 1)
- RAB5B (RAB5B, member RAS oncogene family)
- BORA (BORA aurora kinase A activator)
- STK25 (serine/threonine kinase 25)
- TOB1 (transducer of ERBB2, 1)
- STIMATE (STIM activating enhancer)
- CDK2AP2 (cyclin dependent kinase 2 associated protein 2)
- ECD (ecdysoneless cell cycle regulator)

Decreased expression (35):
LDHD TLR4 OXA1L DERA NISCH FAIM ST6GALNAC2 PCNA CDC20 ITFG1 DSG2 NT5DC2 WASHC4 HERPUD1 DNAJA3 HACD3 TLE1 PLEKHJ1 RBM15B NRIP1 PRDX1 PPOX HEATR1 HMGCS1 NUP62
HNMT ALDH1A1 ZMIZ1 ATAD5 PLP1 MAGEL2 ACSM1 CCDC170 BLVRB SCGB2A2
